Organism: Homo sapiens
Source: DSigDB
Evidence: expression signature from Connectivity Map microarrays

Down in MCF7 cells (10):
MUC1 ENO1 GAPDH EIF5A POLR2E ELF3 TAGLN2 GATD3 ACTB CLDN3

Up in MCF7 cells (23):
- AKR1C1 (aldo-keto reductase family 1 member C1)
- AKR1C2 (aldo-keto reductase family 1 member C2)
- AKR1C3 (aldo-keto reductase family 1 member C3)
- EGR3 (early growth response 3)
- FAS (Fas cell surface death receptor)
- GCLM (glutamate-cysteine ligase modifier subunit)
- GDF15 (growth differentiation factor 15)
- HMOX1 (heme oxygenase 1)
- HSPA1A (heat shock protein family A (Hsp70) member 1A)
- HSPA1B (heat shock protein family A (Hsp70) member 1B)
- ME1 (malic enzyme 1)
- SLC7A11 (solute carrier family 7 member 11)
- TRIM16 (tripartite motif containing 16)
- TXNRD1 (thioredoxin reductase 1)
- UGT1A1 (UDP glucuronosyltransferase family 1 member A1)
- UGT1A10 (UDP glucuronosyltransferase family 1 member A10)
- UGT1A3 (UDP glucuronosyltransferase family 1 member A3)
- UGT1A4 (UDP glucuronosyltransferase family 1 member A4)
- UGT1A5 (UDP glucuronosyltransferase family 1 member A5)
- UGT1A6 (UDP glucuronosyltransferase family 1 member A6)
- UGT1A7 (UDP glucuronosyltransferase family 1 member A7)
- UGT1A8 (UDP glucuronosyltransferase family 1 member A8)
- UGT1A9 (UDP glucuronosyltransferase family 1 member A9)

Down in PC3 cells (31):
- APP (amyloid beta precursor protein)
- ATXN1 (ataxin 1)
- BCL2A1 (BCL2 related protein A1)
- CCNF (cyclin F)
- CCNG2 (cyclin G2)
- CHST2 (carbohydrate sulfotransferase 2)
- ID2 (inhibitor of DNA binding 2)
- ID2B (inhibitor of DNA binding 2B (pseudogene))
- IFIT1 (interferon induced protein with tetratricopeptide repeats 1)
- LOC730101 (uncharacterized LOC730101)
- MAP2K6 (mitogen-activated protein kinase kinase 6)
- MNS1 (meiosis specific nuclear structural 1)
- MPP2 (MAGUK p55 scaffold protein 2)
- MRTFB (myocardin related transcription factor B)
- NBEA (neurobeachin)
- NYNRIN (NYN domain and retroviral integrase containing)
- PALMD (palmdelphin)
- PBX1 (PBX homeobox 1)
- PDGFRA (platelet derived growth factor receptor alpha)
- PLPP3 (phospholipid phosphatase 3)
- PSRC1 (proline and serine rich coiled-coil 1)
- RASSF2 (Ras association domain family member 2)
- SH3TC2 (SH3 domain and tetratricopeptide repeats 2)
- SPATA7 (spermatogenesis associated 7)
- SPRY1 (sprouty RTK signaling antagonist 1)
- TAGLN3 (transgelin 3)
- TCF4 (transcription factor 4)
- TNIK (TRAF2 and NCK interacting kinase)
- TRIB2 (tribbles pseudokinase 2)
- ZHX2 (zinc fingers and homeoboxes 2)
- ZNF365 (zinc finger protein 365)

Up in PC3 cells (171):
ADD1, AKIRIN1, AKR1B10, AKR1C1, ALDH3A1, ALDH3A2, AP1S1, AP2B1, APH1A, ASB8, ASPH, ATM, ATP6V1A, ATP8B1, ATXN7L3B, BAX, BRCC3, C8orf44-SGK3, CASP6, CCN1, CDC42, COA7, COG5, CPT2, CRK,
CSTF2T, CUL5, DBT, DCAF10, DCAF16, DDX3X, DEGS1, DENND4C, DFFA, DLG1, DNAJB4, DSC2, EIF2S3, ELAVL2, EPRS1, EYA4, F2R, F2RL1, FABP4, FKBP14, FLCN, GABARAPL1, GABARAPL3, GATC, GCLM,
GDF15, GINS4, GLTP, GNL3L, GUSBP3, GUSBP9, HIRA, HMGCS1, HMOX1, HSPA1A, HSPA1B, HSPA4, HSPH1, HTATSF1, IL18, IL6ST, ISG20L2, JUN, KPNA6, LDLR, LINC00273, LMNB1, LOC100653061, LOC101060181, LOC101060363,
LRP12, LRRC37A3, LRRFIP1, LSM12, MAFG, MAGOH, MAGT1, MCM4, MED6, MET, MINDY2, MRTO4, MSL2, NAA40, NABP2, NCOR1, NFAT5, NIP7, NME6, NUBPL, OGFOD1, PAWR, PDE1C, PDLIM5, PFDN6,
PHACTR4, PICALM, PIP5K1A, PLEKHB2, PLIN3, PMS2, PMS2CL, PPIA, PPID, PPP1R12A, PPP3R1, PRPF4, PRRG4, PSME4, PTPRO, QRSL1, RAB3B, RAB5A, RBM3, RCC1, RDH11, RFC2, RIOK3, RNGTT, RSL1D1,
SEL1L, SGK3, SIM2, SKIL, SLC35E1, SLC39A7, SLC50A1, SLC7A11, SMG1, SMG7, SOWAHC, SPATS2, SPATS2L, SS18, SSR3, STIP1, STX16, TEAD1, TGIF2, TGOLN2, TMED2, TPM4, TPR, TRIM16, TRIM58,
TSR1, TTF1, TTPAL, TUBD1, TUBGCP4, UBE2G2, USP10, WAC, WDR76, YIPF5, ZFR, ZKSCAN1, ZMAT3, ZNF394, ZNF430, ZNF44, ZNF451, ZNF652, ZNF665, ZNF91, ZSCAN31

Compound: carmustine
